Organism: Homo sapiens
Source: CM4AI KOLF21J CRISPRi Gene Perturbation Atlas, Harmonizome

Up-regulated genes (239):
ABCC12, ACER3, ACR, ADAD2, ADAM7, ADRB2, AFDN, AJM1, ALDH3B1, ALDH3B2, ALDOB, ALG9, ALX3, AOC3, AQP3, AQP6, ARHGAP36, ARHGAP6, ART1, ARX, ASB12, ASB15, ATG4A, B3GNT8, BIN2,
BLNK, BTD, C13orf46, C6orf58, CALCA, CAPS, CCNY, CCR6, CCT2, CCT6B, CD248, CD3D, CELF6, CENPA, CER1, CFAP47, CHRNG, CIB4, CIMAP1D, CIMIP7, CLEC4G, CLIP4, CRIP1, CRX, CSF3R,
CTSC, CXCL1, CXCL14, CYTH3, DAPL1, DAW1, DEFB135, DLG3, DMRT1, DNAH12, DNTTIP1, DVL1, ECT2, EEF1D, EFCC1, EGR2, ELAVL4, EPCIP, ERFL, ERVFRD-1, EXD1, FAM131C, FAM25A, FCRLB, FGF10,
FGF6, FUT3, GAB3, GARIN1A, GBX1, GDPD3, GFM2, GGN, GIMAP4, GIPC2, GJC2, GLIPR2, GLRA1, GNAT3, GNRHR, GOLGA8H, GOLGA8R, GP1BB, GPX2, GSTT2, GUCY2D, HAS1, HBEGF, HEPACAM2, HEPHL1,
HSD3B7, IFITM10, IGFBP1, IL6, IMPG1, IRAG2, IRF7, IRF8, IRGM, IRX1, ITGA11, ITGB3, JPH2, KCNT1, KHDC3L, KHNYN, KIRREL3, KLK14, KRT80, LGALS9, LILRB3, LOX, LPAR5, LPO, LY6L,
LYL1, MAGEB17, MAJIN, MAP1LC3C, MEF2D, MMP28, MROH8, MRPL48, MRPL51, MS4A15, MYH6, NHLH1, NINJ1, NOTCH2, NR2C2AP, NUP88, OIT3, OPRK1, OR2D3, OR2F1, OTOA, OTP, P2RY13, P2RY6, PARP3,
PAX5, PCBP4, PENK, PHACTR1, PI4K2A, PKD2L1, PMFBP1, POSTN, POU3F2, PPP6R3, PRRT1B, PSEN2, PSORS1C1, PTAFR, PTCD1, PTGDR, PTGR3, PTPN22, PTS, QRFP, R3HDML, RGPD3, RHOXF2, RIPPLY2, RNF225,
RNF39, RNH1, ROBO4, RPL35, RSAD2, SCAMP2, SCG2, SCN2B, SDR42E2, SETD7, SHD, SLC10A4, SLC22A14, SLC25A36, SLC28A1, SLC9C2, SMARCE1, SNAI2, SND1, SNTN, SPACDR, SPATA31G1, SPINT4, SSTR5, STAB2,
STARD10, STARD6, SYNE3, TAFA3, TAMM41, TAS2R46, TBC1D3B, TBX3, TDRD1, TEX53, TGM1, THSD1, TLR2, TLR7, TMEM120A, TMEM132D, TMEM236, TNIK, TNNI1, TPPP3, TRIM73, TRPV3, TSPAN1, TTC24, TUBA3E,
TWIST1, UBA7, UBAP2L, UBFD1, UPK3B, USH1G, VN1R1, VXN, WFDC6, ZC3H11D, ZDHHC18, ZIC4, ZMYND12, ZNF730

Silenced gene: SMIM10L2A
